# GIMAP5

Organism: Homo sapiens
Source: Enrichr library LINCS L1000 CRISPR KO Consensus Sigs
Set type: genes differentially expressed after knockdown, knockout, mutation or overexpression of the named gene
Resource: https://maayanlab.cloud/sigcom-lincs/#/Download

Up-regulated or higher (245):
CREBL2 SPARC ID3 MARCKS CPVL TOX MPC2 NPL STK39 TPD52 C1QA FXYD3 REEP1 AKR7A2 FUCA1 KIF20A SPINT2 SLC3A1 BASP1 CAMK2N1 S100P GPM6B CTSK HPCAL1 SET
PHLDA1 PRKACB VCAM1 FCGR2A MS4A4A EPCAM FN1 RFC4 RIN2 OLFM4 SORD RCN2 CRISP3 SNX5 RRM2 FXYD2 MAFB AOC1 NDRG3 PARP2 ATG3 GJA1 ACP5 CRISPLD2 COLEC12
REEP5 RNF167 FERMT1 APOLD1 S100A8 SH3YL1 PLPP1 ALCAM NMRK1 ASPN PCCA CYP2E1 RGS1 IGFBP5 SPATS2 CDH1 GZMK TPM2 MFAP4 TMEM106C FGF13 JCHAIN CLEC4A MAF KLF5
FGL2 EIF1AY RRS1 TWIST1 SMAD6 KRT18 CLDN4 KRCC1 RPS4Y1 EIF5A FHL1 MYLK SIM2 PFKP TMEM230 TFF1 PSMB9 CRIP1 TNS3 DSP ID1 COL6A1 SRSF7 CCL19 PLA2G7
DERA ANXA3 NPTXR DNAJC15 EFNB2 OLFML2B CYB5A GZMA C1R KRT19 PLCB4 AGR2 COL9A3 MNAT1 GGH NPY SERPINB2 CXCL12 DMTF1 CSTA DNAJA3 WWOX SPARCL1 CDKN3 GPNMB
PPP3CA SLC4A4 MAPK13 C5AR1 RPL26L1 FEZ2 RTN1 ZMIZ1 CDC20 ENPP4 GALNT14 TMT1A AOPEP AXL MGAM CEACAM6 COL7A1 THAP11 RNASE6 SMYD3 CLDN7 CEACAM8 MXRA7 SERPINI1 C2CD5
PLAU CCL18 OXSR1 GPRC5A THY1 ALDH3A1 SLC39A8 ADIRF ABCC4 TSPAN13 ESRP1 G0S2 KDM5D OVOL2 TARBP1 ENSA PPID FOXF1 TYMS PRPF4 CLDN3 HOXB13 CCNB2 C1QB CD9
UAP1 TSPAN8 ADRB2 POU4F1 COL1A2 TPM4 TMEM176B ADAMTS1 IRF8 DPT IFRD2 CTSS LAMC2 BAMBI GMDS ODC1 GUCY1A1 STEAP1 LYZ PTGER4 GPX1 GREM1 RNF114 NUSAP1 CLEC7A
MCUR1 SIX1 RAB29 NUDT6 PITX1 MRPL40 COBLL1 CKLF MGP CCNB1IP1 COL11A1 TNC MMP9 BANK1 KYNU CCNB1 GZMB FZD5 ADAMDEC1 CENPU VOPP1 AOX1 PCNA PKIG LGR5
PDGFRA CHN2 POLR2J PMP22 CST1 FAM162A SNAP25 DACH1 P2RY14 SCNN1A CXCL9 MNDA CLGN TSPAN1 NAAA PLBD1 SH3BP4 SLC15A2 CSGALNACT1 HEXB

Down-regulated or lower (245):
BTG3, SPIB, ABCA8, CELF1, IFITM3, MYL4, MYO6, SLAMF1, GATAD2A, OXTR, CYB5R2, RTP4, PMEL, HAL, ZFHX4, GJC1, HOMER1, MBOAT7, LMAN1, CAMKK2, FGA, SASH1, SPRY4, KLK11, GAREM1,
CITED1, GLB1L2, TUBB2A, SUN1, DDB1, PUDP, RTN2, MX1, INPP4B, FASN, USP6NL, PLSCR3, SERPINB4, MATN2, GBP2, HYOU1, GDPD5, CDC42EP4, VPS72, SOAT1, SLC43A3, TRIB3, GULP1, TMEM131L, PDZK1IP1,
HOXA5, PEG10, CRABP2, FOXO1, PELI1, GALC, PDZD2, KLHDC10, SNCA, SCGB1D2, MIA, EDN3, SWAP70, WASL, GATA6, ZNF395, YME1L1, BRD4, DLK1, TCN1, BTG1, CDSN, SERPINA3, CD59, SLC34A2,
GCLM, MAFG, MEX3D, CHD1L, CXCL5, SCARB1, OBSL1, NCSTN, PPP2R3A, BPIFA1, LY6D, NNAT, ME1, DRAM1, TENT5A, RHBDF1, IFIT1, LY6E, MPO, CD55, ISYNA1, MSRB1, CDK2AP1, NFE2, SLC27A3,
E2F2, ABLIM1, LSM5, TAX1BP1, PEG3, STAT5A, AGRN, CPOX, USP9X, CCL20, KLK5, ROPN1B, PRKAR1A, JUND, SUPV3L1, MARK4, RORA, NES, STAT6, IGSF1, SPEN, RAI14, IGF2BP3, VTCN1, MCUB,
FABP7, YES1, LGALS3BP, GABRP, IFIT3, WWTR1, MED13, IKBKE, MRPL19, ALDH1A2, SMURF1, TXNL4B, PRG2, ELF5, CALR, SEMA4C, TMX4, ARL5A, SOS1, L1CAM, MTF2, SCGB2A2, MAGEA6, IFI44L, MMP10,
STS, MEIS2, IDS, NPTX2, DHRS2, WIPI2, CHL1, PDGFD, ZNF12, HOXD1, RNPS1, OAS2, AZGP1, LGR4, DEPP1, MLEC, CX3CL1, PLAC8, LAP3, IL27RA, DHCR7, CREB3L2, CRABP1, ACSL4, CHI3L1,
PLCXD1, FGG, PRAME, KLHDC8A, STEAP3, NSG1, IFIT2, PRSS21, NID1, LIF, ZCCHC2, SLC6A14, KCNMB4, CHRNA3, CA12, ARHGEF40, TCF7L2, DPYD, TUBA4A, OLFML2A, FNDC3B, CYP4B1, DIRAS3, HSD17B11, CHRNA1,
KRT2, NT5E, KRT1, FZD7, SAA4, SERPINA7, GSTA1, PIM1, NRIP3, EGR3, HABP2, SPINK1, RBP1, SERPINB3, MX2, SLC29A1, CXCL6, TRIM22, NOTCH2, ISG20, ARMCX2, MAGEA3, SLC35G2, DCT, MPDZ,
PTX3, TF, DYRK3, SEZ6L2, ADGRE1, INPPL1, TAGLN2, GREB1L, FGB, FABP5, MS4A1, PAEP, RFTN1, DMD, TMEM255A, BST2, ATP2B1, NCKAP1, EIF2AK1, SEC24D
